Torcetrapib
Homo sapiens, Harmonizome dataset DeepCoverMOA Drug Mechanisms of Action

A (trifluoromethyl)benzene that has formula C26H25F9N2O4. (Chemical Entities of Biological Interest Ontology, CHEBI_49203)

Link: https://pubchem.ncbi.nlm.nih.gov/compound/159325
Set type: drug perturbation
Association: gene-small molecule associations by differential expression of gene following small molecule perturbation
Measurement: protein expression by mass spectrometry

High expression (98):
- HNRNPC (heterogeneous nuclear ribonucleoprotein C)
- RPL37 (ribosomal protein L37)
- RBX1 (ring-box 1)
- RPS28 (ribosomal protein S28)
- CCDC102A (coiled-coil domain containing 102A)
- NOP10 (NOP10 ribonucleoprotein)
- BANF1 (barrier to autointegration nuclear assembly factor 1)
- PTP4A1 (protein tyrosine phosphatase 4A1)
- HACD2 (3-hydroxyacyl-CoA dehydratase 2)
- S100A10 (S100 calcium binding protein A10)
- RPL34 (ribosomal protein L34)
- VSIR (V-set immunoregulatory receptor)
- MAFK (MAF bZIP transcription factor K)
- NEMP1 (nuclear envelope integral membrane protein 1)
- PDCD4 (programmed cell death 4)
- RPL22 (ribosomal protein L22)
- ACTBL2 (actin beta like 2)
- TRPM7 (transient receptor potential cation channel subfamily M member 7)
- CYP24A1 (cytochrome P450 family 24 subfamily A member 1)
- PTP4A2 (protein tyrosine phosphatase 4A2)
- WASF1 (WASP family member 1)
- ALDH3B1 (aldehyde dehydrogenase 3 family member B1)
- OSBPL1A (oxysterol binding protein like 1A)
- ANP32A (acidic nuclear phosphoprotein 32 family member A)
- FAM219A (family with sequence similarity 219 member A)
- LUC7L (LUC7 like)
- TLL2 (tolloid like 2)
- FGFRL1 (fibroblast growth factor receptor like 1)
- PSMA5 (proteasome 20S subunit alpha 5)
- MSX1 (msh homeobox 1)
- ALYREF (Aly/REF export factor)
- HACE1 (HECT domain and ankyrin repeat containing E3 ubiquitin protein ligase 1)
- PRDX6 (peroxiredoxin 6)
- ACADM (acyl-CoA dehydrogenase medium chain)
- TMEM263 (transmembrane protein 263)
- POTEI (POTE ankyrin domain family member I)
- SLC25A38 (solute carrier family 25 member 38)
- NF2 (NF2, moesin-ezrin-radixin like (MERLIN) tumor suppressor)
- H2AX (H2A.X variant histone)
- PBXIP1 (PBX homeobox interacting protein 1)
- CFL1 (cofilin 1)
- UPF3A (UPF3A regulator of nonsense mediated mRNA decay)
- KLHL22 (kelch like family member 22)
- TMCO4 (transmembrane and coiled-coil domains 4)
- MIPEP (mitochondrial intermediate peptidase)
- BCL7C (BAF chromatin remodeling complex subunit BCL7C)
- GPS1 (G protein pathway suppressor 1)
- RPL36 (ribosomal protein L36)
- CAPRIN1 (cell cycle associated protein 1)
- CD22 (CD22 molecule)
- RPL13A (ribosomal protein L13a)
- PPIB (peptidylprolyl isomerase B)
- MBOAT2 (membrane bound glycerophospholipid O-acyltransferase 2)
- OSBPL7 (oxysterol binding protein like 7)
- CLGN (calmegin)
- TXNL1 (thioredoxin like 1)
- CYP2U1 (cytochrome P450 family 2 subfamily U member 1)
- IRF9 (interferon regulatory factor 9)
- AURKAIP1 (aurora kinase A interacting protein 1)
- TAOK2 (TAO kinase 2)
- MBP (myelin basic protein)
- HOMEZ (homeobox and leucine zipper encoding)
- PPL (periplakin)
- KIFC3 (kinesin family member C3)
- ABCC9 (ATP binding cassette subfamily C member 9)
- ENPP5 (ectonucleotide pyrophosphatase/phosphodiesterase family member 5)
- H1-0 (H1.0 linker histone)
- PNPLA8 (patatin like domain 8, phospholipase A2)
- GNAZ (G protein subunit alpha z)
- CNTN1 (contactin 1)
- CALD1 (caldesmon 1)
- MRPL14 (mitochondrial ribosomal protein L14)
- TRERF1 (transcriptional regulating factor 1)
- FTH1 (ferritin heavy chain 1)
- TSPAN3 (tetraspanin 3)
- GPX4 (glutathione peroxidase 4)
- DGLUCY (D-glutamate cyclase)
- SERF2 (small EDRK-rich factor 2)
- ABHD10 (abhydrolase domain containing 10, depalmitoylase)
- SYTL1 (synaptotagmin like 1)
- SET (SET nuclear proto-oncogene)
- CRYZ (crystallin zeta)
- TMEM184A (transmembrane protein 184A)
- CDKN1B (cyclin dependent kinase inhibitor 1B)
- NOVA1 (NOVA alternative splicing regulator 1)
- AXIN2 (axin 2)
- MBLAC2 (metallo-beta-lactamase domain containing 2)
- COQ8A (coenzyme Q8A)
- HSP90AA4P (heat shock protein 90 alpha family class A member 4, pseudogene)
- CRK (CRK proto-oncogene, adaptor protein)
- TAF1D (TATA-box binding protein associated factor, RNA polymerase I subunit D)
- RPS21 (ribosomal protein S21)
- MRPL4 (mitochondrial ribosomal protein L4)
- TFDP2 (transcription factor Dp-2)
- FZD7 (frizzled class receptor 7)
- GALE (UDP-galactose-4-epimerase)
- DCP2 (decapping mRNA 2)
- ATXN7L1 (ataxin 7 like 1)

Low expression (100):
- HSBP1 (heat shock factor binding protein 1)
- ALPK3 (alpha kinase 3)
- DCHS2 (dachsous cadherin-related 2)
- ZFAND2A (zinc finger AN1-type containing 2A)
- CPLANE1 (ciliogenesis and planar polarity effector complex subunit 1)
- PIGL (phosphatidylinositol glycan anchor biosynthesis class L)
- BRF2 (BRF2 general transcription factor IIIB subunit)
- TMEM64 (transmembrane protein 64)
- NLRC3 (NLR family CARD domain containing 3)
- LIPH (lipase H)
- ODC1 (ornithine decarboxylase 1)
- TMEM128 (transmembrane protein 128)
- ZNF490 (zinc finger protein 490)
- GALNT14 (polypeptide N-acetylgalactosaminyltransferase 14)
- PLD6 (phospholipase D family member 6)
- MIPOL1 (mirror-image polydactyly 1)
- LYSMD3 (LysM domain containing 3)
- LMCD1 (LIM and cysteine rich domains 1)
- TTC17 (tetratricopeptide repeat domain 17)
- TNFSF9 (TNF superfamily member 9)
- DEGS1 (delta 4-desaturase, sphingolipid 1)
- GNB5 (G protein subunit beta 5)
- SMOX (spermine oxidase)
- UBE2G2 (ubiquitin conjugating enzyme E2 G2)
- CLK1 (CDC like kinase 1)
- TAF8 (TATA-box binding protein associated factor 8)
- UBE2E2 (ubiquitin conjugating enzyme E2 E2)
- ACD (ACD shelterin complex subunit and telomerase recruitment factor)
- UBE2C (ubiquitin conjugating enzyme E2 C)
- IFRD1 (interferon related developmental regulator 1)
- SELENOT (selenoprotein T)
- TFAP4 (transcription factor AP-4)
- PTMA (prothymosin alpha)
- TRAM2 (translocation associated membrane protein 2)
- LNX2 (ligand of numb-protein X 2)
- ZNF580 (zinc finger protein 580)
- CNIH4 (cornichon family member 4)
- HERPUD1 (homocysteine inducible ER protein with ubiquitin like domain 1)
- VKORC1L1 (vitamin K epoxide reductase complex subunit 1L1)
- PPP1R15A (protein phosphatase 1 regulatory subunit 15A)
- CDC20 (cell division cycle 20)
- VIM (vimentin)
- BORA (BORA aurora kinase A activator)
- PDCD7 (programmed cell death 7)
- CCDC18 (coiled-coil domain containing 18)
- CDS1 (CDP-diacylglycerol synthase 1)
- PCLAF (PCNA clamp associated factor)
- MON1A (MON1 vesicular trafficking associated A)
- JUN (Jun proto-oncogene, AP-1 transcription factor subunit)
- SLC7A11 (solute carrier family 7 member 11)
- NEU3 (neuraminidase 3)
- SATB2 (SATB homeobox 2)
- MLX (MAX dimerization protein MLX)
- RCE1 (Ras converting CAAX endopeptidase 1)
- KBTBD8 (kelch repeat and BTB domain containing 8)
- SLC6A8 (solute carrier family 6 member 8)
- CLK3 (CDC like kinase 3)
- SFR1 (SWI5 dependent homologous recombination repair protein 1)
- IRX4 (iroquois homeobox 4)
- PDE4B (phosphodiesterase 4B)
- FOSL1 (FOS like 1, AP-1 transcription factor subunit)
- ZFPM1 (zinc finger protein, FOG family member 1)
- HGH1 (HGH1 cochaperone)
- MARCHF7 (membrane associated ring-CH-type finger 7)
- CCDC14 (coiled-coil domain containing 14)
- C6orf62 (chromosome 6 open reading frame 62)
- CD320 (CD320 molecule)
- SLC16A7 (solute carrier family 16 member 7)
- SMIM12 (small integral membrane protein 12)
- CDC6 (cell division cycle 6)
- PRUNE1 (prune exopolyphosphatase 1)
- TSPAN14 (tetraspanin 14)
- STC2 (stanniocalcin 2)
- MRFAP1 (Morf4 family associated protein 1)
- CLCN5 (Cl-/H+ antiporter 5)
- LMO4 (LIM domain only 4)
- CTDNEP1 (CTD nuclear envelope phosphatase 1)
- TSPYL2 (TSPY like 2)
- SRXN1 (sulfiredoxin 1)
- ASF1B (anti-silencing function 1B histone chaperone)
- IVNS1ABP (influenza virus NS1A binding protein)
- KDM5B (lysine demethylase 5B)
- EGR1 (early growth response 1)
- HTRA2 (HtrA serine peptidase 2)
- PDGFC (platelet derived growth factor C)
- ZNF440 (zinc finger protein 440)
- MTRF1L (mitochondrial translation release factor 1 like)
- SMIM26 (small integral membrane protein 26)
- NET1 (neuroepithelial cell transforming 1)
- PTMS (parathymosin)
- AEN (apoptosis enhancing nuclease)
- ULBP3 (UL16 binding protein 3)
- SRSF7 (serine and arginine rich splicing factor 7)
- PITX1 (paired like homeodomain 1)
- POP5 (POP5 ribonuclease P/MRP subunit)
- CDKN3 (cyclin dependent kinase inhibitor 3)
- CCDC138 (coiled-coil domain containing 138)
- EIF1 (eukaryotic translation initiation factor 1)
- XTBD1 (XRN2 binding domain containing 1)
- RUNX3 (RUNX family transcription factor 3)
